Gene set: Notch1 OE mouse GSE53036 sample 2958
Species: Mus musculus
Database: Enrichr library Gene Perturbations from GEO
Study: GSE53036
Set type: genes differentially expressed after knockdown, knockout, mutation or overexpression of the named gene
Resource: http://www.ncbi.nlm.nih.gov/geo/

Up-regulated or higher (290):
2810449D17Rik 9130008F23Rik 9930012K11Rik AA986860 Abcb10 Abhd2 Ace2 Ackr3 Acyp1 Adcy8 Adrb1 Ahcy Alas2 Aldh1a7 Alox12 Ano1 Ano9 Anxa13 Aqp11 Aqp5 Asrgl1 Atp10a Atp6ap2 Axin2 B4galnt2
Bambi Bbox1 Bcl6 Bex1 Bex4 Bltp3b Bmpr1b Bphl C1qa C1qtnf12 Cat Catsperd Cbs Ccdc120 Ccnd1 Ccnd2 Cd209f Cdc50b Cdo1 Cds1 Cemip Ces1d Cgnl1 Chp1 Chst10
Cilp Cldn10 Clec2d Cmas Crip1 Crot Csdc2 Ctnnbip1 Ctsh Ctso Cutal Cxcl12 Cxcl17 Cyp2c54 Cyp2f2 Cyp39a1 Cyp4v3 Dapl1 Dclre1a Ddr1 Defb1 Defb2 Degs1 Dhrs3 Dok4
Dram2 Dsp E130308A19Rik Edn1 Emb Emp2 Ephb6 Eppin Eps8l1 Ermp1 Esr1 Etfa Fam3c Farp2 Fgfbp1 Fmo1 Fmo3 Fxyd3 Fzd6 Gabrp Gadd45b Galnt18 Gclm Gipc2 Gjb1
Gjb3 Gm5617 Gm9798 Gmnn Gmpr Gna14 Gng12 Grb7 Gsta3 Gsta4 Gstm5 Gstt1 Gstt3 H2-Q1 H2-Q10 H2-Q5 H2-T13 Habp2 Hacd4 Haus4 Hdac11 Hes1 Hey1 Heyl Hilpda
Hmgn3 Hoxa7 Hoxd13 Hpgd Hpn Hs3st3b1 Hspb1 Id1 Id4 Idh1 Irf6 Isg20 Itpripl2 Ivns1abp Kcnf1 Kcnma1 Kcns3 Kdm3a Kif21a Kitl Klhdc7a Klk1b21 Klk1b24 Klk1b27 Krt19
Krt4 Lamc2 Lcn2 Ldaf1 Lgals3 Lpcat2 Lsr Lurap1 Mal Mal2 Map1b Marveld2 Mat2a Mblac2 Mcm6 Mfhas1 Mgst1 Mlh3 Mme Mmp15 Mnmip1 Mpped2 Mpzl2 Mylip Myo6
Ncoa4 Ndrg2 Ndst2 Neu3 Nherf1 Nit2 Nlrp10 Notch1 Notch3 Nrarp Nsmf Nxpe2 Nxpe4 Ocln Oplah Osbpl3 Mia Otud7a Oxct1 P2ry6 Pdgfd Pdlim2 Pdzk1 Pgap4 Pigf
Pik3c3 Pla2g4f Plekhg6 Pnliprp1 Pnliprp2 Rbp4 Pou2af3 Ppfibp2 Psmb8 Ptges Ptprf Ptprj Pxylp1 Rab17 Rab19 Rassf9 Retnla Retreg3 Rgs12 Rhou Rhov Rnf113a2 Rsrp1 Sbspon Scin
Scnn1a Sdc1 Serinc5 Serpinb11 Shisa2 Sirpa Slc12a7 Slc16a11 Slc19a2 Slc30a10 Slc37a4 Slc39a8 Slc40a1 Slc6a20a Slco4c1 Smim5 Snap91 Snhg18 Sort1 Sowahb Sox9 Sp6 Spink5 Sptssa Sulf1
Sun2 Svs5 Syt10 Tcf15 Tcf19 Tcn2 Tent5a Tesk2 Tmem150c Tmem238 Tmem35b Tmem45a Tnfrsf21 Tnfsf10 Tox3 Treh Trmt9b Trp53bp2 Tspan12 Tspan33 Tspan7 Tyro3 Ugt2b35 Ugt2b38 Ugt2b5
Upb1 Upk1a Upk3a Usp2 Vipr1 Vsig1 Vsig10 Wfdc18 Wfdc3 Wnt4 Zc3hc1 Zfp185 Zfp36l1 Zfp750 Zfp809

Down-regulated or lower (310):
Spcs1, 4930437M23Rik, Hspa5, Ell2, Nars1, Cks1b, Tle6, Cd4, Ccl11, Phyh, Sprr2b, Hsph1, Ang4, Ace, Asb16, Creg1, Krt5, Ppp3ca, Asns, Gata2, Smim14, Mt2, Bnip3l, Fmc1, Tuba4a,
Ren1, Gm9993, Ptgs1, Yipf5, Yars1, Odc1, Arg2, Rnf138rt1, Srpx, Sec61b, Myl1, Rab3d, Akr1b1, Cfd, Fndc3b, Fgl1, Fut9, P4hb, Msx1, Neurl4, Slc25a13, Tead2, Gsto1, Cdk18, Tubb4b,
Selenok, Macrod1, Mrm3, Smoc1, Plet1, Slc38a10, Cox17, Ubxn7, Tmem97, Tspan13, Sbpl, Acrbp, Tpbpa, Manf, Fbp1, Armcx2, Spdef, Kiss1, Degs2, Trp53inp2, Hsp90b1, Ldha, Gsdma, Gss, Ehf,
Sdf2l1, Pdia2, Cacng6, Cyb5b, Man1a, Arf4, Ccdc89, Rad51c, Sbp, Csrp2, Nat14, Atf4, P4ha1, Cmpk1, Serp1, Camsap3, Fkbp11, Mgat4b, Crybb1, Gmds, Cd24a, Herpud1, Ufl1, Ctrb1, Gne,
Cylc2, Selenof, Slc11a2, Cotl1, Hid1, Tesc, Sec23b, Selenok-ps1, Scrn2, Phgdh, Clint1, Sars1, Lgals7, Serf2, Fcgbpl1, Glrx, Dop1b, Atp12a, Mt3, Dnajb11, Csta1, Slc66a2, Gusb, Dsc1, Cope,
Rhob, Slc22a17, Stard3nl, Pou1f1, Pld3, Npc2, Trpv6, Ang2, Mrpl53, Tmprss2, Srp54a, Mvd, Prdx6, Nceh1, Il16, Gsdma2, Qpctl, Krtcap2, Pigr, Slc41a2, Ost4, Acadsb, Tnni2, Rnf149, C1s1,
Sec24d, Tgm4, Ficd, Lars1, Rps27l, Basp1, Dnajc10, Ccdc126, Iftap, Bhlha15, Syvn1, Nkd1, Pabpc4, Gpr37l1, Itm2c, Gpx1, Grem1, Pate14, Pdia4, Fam3b, Sord, Ang3, Proscos, Tmod4, Slc39a4,
Col18a1, Neu1, Psat1, Lct, Selenos, C1s2, Glb1l3, Klrb1a, Sympk, Rbck1, Aass, Slc6a9, Dcps, Ufc1, Edem1, Sec61g, Spcs3, Slc39a11, Gfus, Slc7a8, Sel1l, Fam114a1, Calr, Prdx6b, Creld2,
Sil1, Eid1, Mybpc3, Mgat2, Folr1, Pyy, Sprr2a1, 1700086P04Rik, Il1r2, 1700067P10Rik, Sar1a, Cav2, Rplp1, Dnajb9, Ssr3, Fam25a, Guk1, Mylpf, Marcks, Ramp3, Pidd1, 3110099E03Rik, Crabp1, Pecr, Bckdha,
Clec3b, Slc3a2, Mmp7, Fkbp2, Ms4a5, Slc16a7, Azgp1, Pgm2l1, Dkkl1, Srm, Ctsc, Pycr1, 9530002B09Rik, Gmppb, Triap1, Ppib, C1ra, C2cd4a, Mfge8, Tm9sf3, Ren2, Ndufs5, Lyz3, Ddit4, Lap3,
Or4e5, Ndufb9, Tars1, Trabd, Col4a6, Mt1, C1rb, Gfpt1, Pmm2, Rnase4, Nudt22, Arl8a, Emcn, Fut8, Uqcr11, Man2a1, AI413582, Zfp36l3, Krt15, Hint1, Tspan1, Mcfd2, Cbr1, 4933438B17Rik, Dnajc3,
Pdia3, Acsl3, Slc35b1, Gcdh, Glb1l2, Oog4, Bcat2, Agr2, Slc52a3, Egf, Slc50a1, Ift20, Fzd5, Ssr4, Chac1, Svs6, Ddost, Ehhadh, Elf5, Pycr2, Mcoln2, Cbr2, Derl3, Spp1, Gpt2,
Gm5591, Ca2, Srp14, Lypd8l, Ang, Khdc1a, Fam163b, Slc35a2, Ckap4, Cryga
